Organism: Mus musculus (genes given as human orthologs)
Source: Harmonizome dataset RummaGEO Drug Perturbation Signatures
Set type: drug perturbation
Association: gene-drug perturbation associations by differential expression of gene following drug perturbation
Measurement: gene expression by RNA-seq

Increased expression (95):
- AMIGO3 (adhesion molecule with Ig like domain 3)
- GADD45B (growth arrest and DNA damage inducible beta)
- PCDH8 (protocadherin 8)
- FOS (Fos proto-oncogene, AP-1 transcription factor subunit)
- HSPA14 (heat shock protein family A (Hsp70) member 14)
- SERTAD2 (SERTA domain containing 2)
- RPL22L1 (ribosomal protein L22 like 1)
- OVCA2 (OVCA2 serine hydrolase domain containing)
- COQ10B (coenzyme Q10B)
- GADD45G (growth arrest and DNA damage inducible gamma)
- PIM3 (Pim-3 proto-oncogene, serine/threonine kinase)
- CCNO (cyclin O)
- DNAJB1 (DnaJ heat shock protein family (Hsp40) member B1)
- TAF7 (TATA-box binding protein associated factor 7)
- MKNK2 (MAPK interacting serine/threonine kinase 2)
- PLK2 (polo like kinase 2)
- EGR1 (early growth response 1)
- SRF (serum response factor)
- PEG10 (paternally expressed 10)
- SOX4 (SRY-box transcription factor 4)
- LYSMD3 (LysM domain containing 3)
- KDM6B (lysine demethylase 6B)
- IRF2BP2 (interferon regulatory factor 2 binding protein 2)
- ETV3 (ETS variant transcription factor 3)
- NFKBIZ (NFKB inhibitor zeta)
- CHKA (choline kinase alpha)
- RPS27A (ribosomal protein S27a)
- STIL (STIL centriolar assembly protein)
- IRS2 (insulin receptor substrate 2)
- KLF5 (KLF transcription factor 5)
- PPP1R15A (protein phosphatase 1 regulatory subunit 15A)
- KLF6 (KLF transcription factor 6)
- SIAH2 (siah E3 ubiquitin protein ligase 2)
- HIC1 (HIC ZBTB transcriptional repressor 1)
- ARC (activity regulated cytoskeleton associated protein)
- RND3 (Rho family GTPase 3)
- CDKN1A (cyclin dependent kinase inhibitor 1A)
- EGR4 (early growth response 4)
- IER2 (immediate early response 2)
- DUSP5 (dual specificity phosphatase 5)
- MCL1 (MCL1 apoptosis regulator, BCL2 family member)
- MAGEL2 (MAGE family member L2)
- FBXO33 (F-box protein 33)
- EGR3 (early growth response 3)
- KLF16 (KLF transcription factor 16)
- IRF2BPL (interferon regulatory factor 2 binding protein like)
- BTG2 (BTG anti-proliferation factor 2)
- CCNL1 (cyclin L1)
- CBX4 (chromobox 4)
- ESYT1 (extended synaptotagmin 1)
- HSPA5 (heat shock protein family A (Hsp70) member 5)
- JUNB (JunB proto-oncogene, AP-1 transcription factor subunit)
- IER5 (immediate early response 5)
- TIPARP (TCDD inducible poly(ADP-ribose) polymerase)
- SIK1 (salt inducible kinase 1)
- DNAJB9 (DnaJ heat shock protein family (Hsp40) member B9)
- PTP4A1 (protein tyrosine phosphatase 4A1)
- ERF (ETS2 repressor factor)
- RBM3 (RNA binding motif protein 3)
- ZBTB10 (zinc finger and BTB domain containing 10)
- TRIB1 (tribbles pseudokinase 1)
- PER1 (period circadian regulator 1)
- DIPK2A (divergent protein kinase domain 2A)
- JUN (Jun proto-oncogene, AP-1 transcription factor subunit)
- EGR2 (early growth response 2)
- GPR171 (G protein-coupled receptor 171)
- MIDEAS (mitotic deacetylase associated SANT domain protein)
- GPR19 (G protein-coupled receptor 19)
- AMOTL2 (angiomotin like 2)
- MEX3B (mex-3 RNA binding family member B)
- CCN1 (cellular communication network factor 1)
- MAFF (MAF bZIP transcription factor F)
- FOSL1 (FOS like 1, AP-1 transcription factor subunit)
- BTG1 (BTG anti-proliferation factor 1)
- NR4A1 (nuclear receptor subfamily 4 group A member 1)
- EMD (emerin)
- NPAS4 (neuronal PAS domain protein 4)
- UNC45A (unc-45 myosin chaperone A)
- FRAT2 (FRAT regulator of Wnt signaling pathway 2)
- ARL4D (ARF like GTPase 4D)
- SLC38A6 (solute carrier family 38 member 6)
- PLK3 (polo like kinase 3)
- THBS1 (thrombospondin 1)
- PTMA (prothymosin alpha)
- SRSF5 (serine and arginine rich splicing factor 5)
- DUSP6 (dual specificity phosphatase 6)
- MSANTD7 (Myb/SANT DNA binding domain containing 7)
- DUSP1 (dual specificity phosphatase 1)
- ERRFI1 (ERBB receptor feedback inhibitor 1)
- C11orf96 (chromosome 11 open reading frame 96)
- RTL5 (retrotransposon Gag like 5)
- NOCT (nocturnin)
- FOSB (FosB proto-oncogene, AP-1 transcription factor subunit)
- PTBP1 (polypyrimidine tract binding protein 1)
- AOC2 (amine oxidase copper containing 2)

Decreased expression (19):
- ZSCAN22 (zinc finger and SCAN domain containing 22)
- ZFP41 (ZFP41 zinc finger protein)
- SSTR3 (somatostatin receptor 3)
- ZKSCAN4 (zinc finger with KRAB and SCAN domains 4)
- CTU1 (cytosolic thiouridylase subunit 1)
- ZKSCAN8 (zinc finger with KRAB and SCAN domains 8)
- ZNF507 (zinc finger protein 507)
- ZNF287 (zinc finger protein 287)
- ZNF8 (zinc finger protein 8)
- LIG4 (DNA ligase 4)
- ZNF329 (zinc finger protein 329)
- ETAA1 (ETAA1 activator of ATR kinase)
- EXO5 (exonuclease 5)
- ZSCAN2 (zinc finger and SCAN domain containing 2)
- ZNF48 (zinc finger protein 48)
- DYRK3 (dual specificity tyrosine phosphorylation regulated kinase 3)
- ZNF319 (zinc finger protein 319)
- ZBTB43 (zinc finger and BTB domain containing 43)
- ZNF394 (zinc finger protein 394)

Gene set: GSE175920_4_v_2_nmda_mouse
gfp control strain c57bl/6 saline primary cortical neuron culture vs gfp bdnf1h strain c57bl/6 bdnf primary cortical neuron culture (RummaGEO, )
Study: GSE175920
Link: https://rummageo.com/term-search?q=GSE175920
